# Ac-YVAD-CHO

Organism: Homo sapiens
Source: Enrichr library Proteomics Drug Atlas 2023
Set type: proteins whose abundance changes after treatment with a compound
Resource: https://www.nature.com/articles/s41587-022-01539-0

Up-regulated or higher (143):
AMPD1 BBS9 BAG4 CHKA SAYSD1 VPS37C GAMT COMMD6 ONECUT2 KIAA0825 MCRIP2 PRR36 COPZ1 GOLGA4 PHLDB3 HAUS1 HOXB9 S100A5 PSRC1 HMGN4 TBC1D30 SLC19A2 MOSPD3 DUSP6 MAN2B2
PEX7 NHSL1 KCTD12 MDP1 ZNF624 TAPT1 MCFD2 CMTM6 COMMD3 ZNF729 GINS2 MARCHF6 GPN3 RAD23A ZNF692 COL11A1 ARMC1 KMT2B ACVR1B CCDC97 RBM15B PRDM4 CDC42EP3 DCAF6 NOVA2
CD99 CHCHD1 IFT88 EPOP SETD5 DGKE ITPKB UBE2Q2 ZBED1 GPAT4 ARB2A ANKRD40 VHL MALSU1 NUDT18 PLSCR1 PPM1L GFOD2 HLA-F SLC23A2 TMLHE SP110 GATD1 G2E3 PTP4A2
KCTD18 SF1 TNS2 CST6 SARDH CERS4 PPOX DUOX1 CEP295 ASPHD2 MAGEA12 ANKRD46 TSPYL4 FASTKD1 GNB5 WDR5B UBE2G2 PIP5K1C PRDM11 AGTPBP1 TMEM222 SMARCC2 NKAP TROAP DPF1
ASTE1 ELK4 TMEM106C RTN4RL2 DOLPP1 ZNF14 POLR2I NR1D2 SLC25A46 PUM2 PCGF3 ABHD17C TEPSIN FZD2 TOB1 CASP8AP2 MAGEA2 RABIF TSC22D4 TUFT1 POLR1D CRYBG2 FGFR1OP2 PDE8A TNK2
NTAN1 SMYD4 ZBTB38 RAB5IF GNG5 IFT70B ARL6IP1 THEMIS2 ZNF799 NPRL3 USP53 ULBP1 MMACHC WNK2 BRMS1 BAHCC1 C2CD4C TCIRG1

Down-regulated or lower (147):
ABCF1 ABHD13 ABHD2 AFG1L ALG11 ALMS1 ANAPC11 APOE ARFGEF3 ARG2 ARHGEF40 ATXN7L1 ATXN7L2 BBS2 BCL7A BLOC1S4 BNIP2 C1QTNF3 CBY1 CCDC127 CCDC158 CCDC9B CDA CDC14A CELSR3
CHRD CIC CKM CLASP1 CLCN2 CLDN3 COL14A1 CSNK1A1L CYP1A1 CYP4F11 DENND2D DHRS1 DNAH5 EIF5A2 ENPP5 ERBB3 ESYT2 ETV6 EWSR1 FAM120C FAM193A FAM8A1 FAR2 FBXL17 FBXL3
GDF15 GREB1 HSPA8 IRF2 KAT6B KDELR1 KPNA5 LARGE2 LENG9 LEPROTL1 LRP1 LRRC45 MAN2A2 MAP2 MAP2K5 MAP3K1 MAP3K5 MCOLN1 MFSD6 MLXIPL MTHFR MTRF1L MYH15 MYLK NIPA1
NMNAT3 NOTCH3 NR1H2 NR4A2 NRM NRP1 OGFOD2 OSBPL7 PAQR7 PCBD1 PCBD2 PCLO PDE2A PHF1 PIEZO2 PIGL PLA2G15 PLEKHA2 PLEKHG5 PNPLA8 POLR3H PPTC7 PRG4 PTPRU PXDN
RNF126 RNF130 RRAGC SDCCAG8 SDR16C5 SGSH SH3TC1 SIRT2 SLC16A6 SLC25A28 SLC61A1 SNX15 SNX19 SON SPNS1 SRPX STAB1 SYNE4 SYT7 TACSTD2 TEC TEP1 TGDS TK2 TLL2
TMEM179B TMEM200A TMPPE TNFRSF6B TNFSF9 TPCN1 TRIM36 TRIM62 UBE2B UBN2 USP30 VMA12 VMP1 VTN WDR59 ZBED2 ZHX3 ZMAT5 ZNF317 ZNF397 ZNF446 ZNF561
